Organism: Rattus norvegicus
Source: Enrichr library DrugMatrix
Set type: genes differentially expressed in rat or human cells and tissues after a compound
Resource: https://ntp.niehs.nih.gov/drugmatrix/

Up-regulated or higher (323):
Lypla2, Slc27a2, Glb1, Mrpl10, Nlgn2, Slc48a1, RGD1564906, Ddx27, Ndufb11, Slc7a7, Mtx2, Cela1, Mtmr6, Tcp1, Plpbp, Ivns1abp, Abhd14a, Kgd4, Cpq, Ephx1, Ccdc47, Ap2m1, Clp1, Ces1c, Zfp91,
Slc25a10, Gabarap, Igfbp3, Cd53, Epcam, Pecr, Bkgd, Stmn1, Rhot1, Ssr2, Ndufs7, Chpt1, Nherf1, Slc22a12, Serp1, Rpl6, Bri3, Atp6v1c1, Atp5po, Suclg1, Atad1, Aldh6a1, Cnpy3, Ube2z, Slc19a1,
Fmo1, Pgrmc1, Slc25a45, Pttg1ip, Fundc1, Sec11a, Atp6v1a, Higd2a, Thada, Uso1, Bsg, Ube2b, Nme3, Arid2, Fhl1, Nat8f3, Rnf10, Maf1, Me1, Cd63, Tmem126a, Slc22a18, Pgk1, Acsl3, Prpsap2,
Mrpl16, Atp1b3, Tst, Ppp1cc, Rab11b, Nipsnap1, Acaa2, Slc40a1, Plekhb2, Tmem205, Atp6ap2, Arf4, Aifm1, Cisd1, Ak3, Sptbn1, Pkig, Akr7a3, Id3, Gspt1, Slc25a3, Ppp2ca, Ssna1, Ppp2r1b, Mrpl32,
Abhd14b, Cyp4a8, Slc22a5, Mgp, Mbtps1, Npc2, Stard7, Tomm22, Fth1, Gsta2, Lrp2, Dynll1, Atp5f1d, Aadat, Kcna2, Cul3, Rbpms2, Hoga1, Scoc, Bgn, Sf3b2, Ak4, Rnasek, Fbh1, Hprt1,
Timm23, Gdi2, Msrb1, Anapc2, Slc6a8, Acox1, C20h6orf136, Fcf1, Wbp2, Kdelr1, Ndufa3, Rtl8a, C1qbp, Slc22a1, Gclc, Ttyh3, Gatm, Idh3g, Taldo1, Vdac2, Cox5a, Emc3, Nedd4, Npm1, Sccpdh,
Amacr, Tmem134, Slc7a9, Anp32e, Lamp1, Cd74, Cstb, Gstp1, Plbd2, Pabir1, Pxmp4, Cib1, Tspan3, Cyb5r4, Rpl29, Cycs, Dusp7, Atp5mc2, Akr1b15, Rps20, Tpt1, Immt, Nfe2l2, Hsbp1, Gk,
Spats2, Hcfc1r1, Agtrap, Dio1, Acadl, Pyroxd2, Rad23b, Il33, Igsf11, Cox7a2l, Hmgn1, Rnf5, Akr1a1, Canx, Rnf181, Popdc2, Arl15, Umod, Cln6, Tubb5, Prdx1, Kansl2, Degs1, Btbd2, Septin4,
Pck1, Gstt3, Zdhhc4, Slc37a4, Nit1, Rere, Rhog, Psmd3, Ctbp1, Ugdh, Tmem176a, Rraga, Cmpk1, Gsr, Marchf6, Bdh2, Trappc4, Plac8, Stmp1, Oxa1l, Arl8b, Ethe1, Selenop, Cuta, Cyb5a,
Cdkn2c, Trappc1, Sfr1, Vamp2, Atp5pb, Kynu, C13h1orf115, Calb1, Micos10, Pnpla2, Rhoa, Bckdk, Rfk, Slc3a2, Tmt1a, Calm3, LOC120102456, Slc6a18, Hadhb, Ddc, Stx7, Rnf130, Sec31a, Bzw1, Slco2b1,
Copb2, Mtch2, Tmlhe, Tubb4b, Larp4b, Cpt1a, Tmbim6, Lyplal1, Snw1, Usp5, Pgam1, Ptgr1, Usp8, Lrpap1, Pnp, Rps8, Gstm1, Gsta3, Selenbp1, Rab5if, Grhpr, UGT1A6, Atp5f1c, Ppm1a, Btbd1, Plau,
Folr1, Gamt, Ccni, Psma1, Galnt11, Clu, Agpat1, Prkra, Unc5a, Tmem50a, Ezr, Ccl6, Lamtor1, Cxcl12, Ldha, Snx3, Pdk2, Crtap, Pcbp1, Ltbp4, Dock8, Adi1, Pccb, Dnajc9, Skap2,
Hao2, Glul, Kiaa1191, Coa5, Mif, Aldh3a2, Mtpn, Chmp5, Sypl1, Ei24, Ybx3, Adh1c, Perp, Vps29, Atp1b1, Prelid1, Mrps12, Gclm, Sephs2, Nr0b2, Ca2, RT1-Da

Down-regulated or lower (277):
Apoc1, Cog2, Cavin1, Rab29, Cox7b, Tpcn1, Plpp3, Rpl23, Tff3, Rpl12, Fahd2a, Apoo, Dot1l, Timm10b, LOC302085, Fyttd1, Pdpk1, Psmb7, Use1, Gucy1b2, Psmc2, G6pc1, Per1, Ppp3ca, Acy1,
Samm50, Nedd4l, Cdk1, Vps51, Nid2, Ccn2, Eps8, Comt, Pah, Ybx1, Hspa5, Pts, Banf1, Fos, Kank1, Nfib, Nrep, Tbca, Churc1, Slc7a12, Dusp11, Retsat, Msmo1, Dapk1, Irf2bpl,
Slc38a2, Etnk1, Nf1, Tsc22d1, RGD1561181, Sod2, Pdcd2, Hspa8, Hrg, Ndufb5, Eef1b2, Bnip3l, Slc22a2, Rnaset2, Mrps33, Acsm2, Ccnt2, Rps11, Gpx3, Glod5, Atp5mc1, Krt7, Timm10, Rbis, Egf,
Lman1, Eef2, Capn15, Pnrc1, Alas2, Ndufb7, Mpc1, Rpl10, Nit2, Mrps5, C5h1orf210, Ndrg1, RGD1565157, Mrpl28, Igfbp5, Anxa1, Inmt, Rps17, Ifrd1, Rbm39, Prph, Chchd3, Stat3, Faap24, B3galnt1,
Sat2, Med1, Cdv3l1, Hsd17b10, Eif4e, Plec, Ltap1, Rab17, Smad5, LOC690109, Slc16a1, Tmem14c, Rps6, Slco1a1, C18h18orf32, Slc25a30, Klf6, Nptxr, Fgf9, Uqcrh, Trak1, Dyrk2, Wbp1l, Atp5mf, Psph,
Cdh1, Hmgb1, Cops4, Tmed7, St3gal6, Son, Diaph1, Ibsp, Trpm7, Cops6, Ndufa5, Kdm5b, Srxn1, Rps19, Gc, Sdhd, H1f0, Atp2b1, Lactb2, Scn4a, Dpp7, Bmal1, Defb1, Sult1e1, Haao,
Sertad2, Add3, Ndufb8, Tmem252, Zfp36l1, Ptprj, Zfx, Akr1b1, LOC103690178, Rpl39, Tfrc, Mtmr11, Adamts1, Cebpd, Psma5, Cdkn1c, Asxl1, Psmb3, Tpm2, Clk4, Clcnka, Acadm, Pfdn5, Adora3, Acss2,
Gng13, Ahcy, Stt3b, Ran, Atf3, Os9, Tmem256, Rpsa, Gadd45a, Ndufv2, Maf, Nedd8, Amfr, Secisbp2l, Baat, Tsku, Pth2r, Psmb4, Commd6, Akap12, Anpep, Urod, Park7, Slc20a1, Klf4,
Bola1, Fmc1, Btg2, Hp, Rps15, Odc1, Fxyd2, Txnip, Plat, Pklr, Inhbe, Palm2akap2, Polr2f, Cope, Cryab, Rbbp7, Map3k12, Nme2, Herpud1, Jmjd1c, Dcxr, Zfp36, Bckdhb, Sert1, Flna,
Uty, Rida, Trio, Myh9, Prodh2, S100a4, Alb, Rbp1, Bbs2, Dnpep, Ldhb, Ephx2, Rpl10a, Depp1, Ndufs2, Gpm6a, Tspan8, Jun, Crym, Tnfrsf12a, Creg1, Mtarc2, Hnrnpm, Sars1, Wsb2,
Atp5f1a, Ptcd3, Atp5mc3, Apoe, Spp2, Fabp1, Rpl32, Cmbl, Mmp2, Rin2, Khk, Msl2, Hspe1, Tagln, Osgin1, Zfp36l2, Dlc1, Rpl35a, Irak1, Ctsl, Mxd4, Prp2, Zfp638, Trim35, Cpeb4,
Bag3, Tgoln2

Set: 24-Diaminophenol-60 mg/kg in Water-Rat-Kidney-3d
